GP1BA
Homo sapiens, Harmonizome dataset CM4AI KOLF21J CRISPRi Gene Perturbation Atlas

glycoprotein Ib (platelet), alpha polypeptide. Glycoprotein Ib (GP Ib) is a platelet surface membrane glycoprotein composed of a heterodimer, an alpha chain and a beta chain, that is linked by disulfide bonds. The Gp Ib functions as a receptor for von Willebrand factor (VWF). The complete receptor complex includes noncovalent association of the alpha and beta subunits with platelet glycoprotein IX and platelet glycoprotein V. The binding of the GP Ib-IX-V complex to VWF facilitates initial platelet adhesion to vascular subendothelium after vascular injury, and also initiates signaling events within the platelet that lead to enhanced platelet activation, thrombosis, and hemostasis. This gene encodes the alpha subunit. Mutations in this gene result in Bernard-Soulier syndromes and platelet-type von Willebrand disease. The coding region of this gene is known to contain a polymophic variable number tandem repeat (VNTR) domain that is associated with susceptibility to nonarteritic anterior ischemic optic neuropathy. [provided by RefSeq, Oct 2013] (NCBI Entrez Gene Database, 2811)

Set type: gene perturbation
Association: gene-gene perturbation associations by differential expression of gene A following perturbation of gene B
Measurement: gene expression by RNA-seq

Increased expression (246):
GGT5, ZFP57, DGAT2L6, PKP1, HES5, PDZD9, TMEM191C, PROB1, UCP1, MTTP, BMP8B, FAM86B2, C19orf67, TEX13B, PRICKLE4, ELAVL4, ANGPT4, NTRK2, SIX1, UPK3B, CDA, LY86, HMGXB4, CHRND, WDR87,
LRRTM2, IL22RA1, FLI1, ALPK2, B3GNT9, B3GNT8, FAM216B, SGPP2, DIO2, TAS2R19, CPLX3, ASGR2, SPN, CSNK2A3, MYL7, RNF39, C1R, BRICD5, ARSA, SLC39A4, BRINP2, GADL1, RPL3L, FSCN3, TMEM72,
PARP10, KCNE2, F2, C8orf74, IFI6, PRR29, CIMAP2, TAFA3, RTL5, MINAR1, CCDC198, EOLA1, NSG2, CFAP65, MYH6, GMCL1, BNC1, HEY1, LPIN3, VXN, ELOA2, VCF1, CIROZ, SLC67A1, C3orf85,
TEX53, FAM240C, H2BK1, SMIM31, IQCN, IHO1, STPG3, ITPRID1, TMPRSS7, TMPRSS6, PGLYRP2, ZFP2, KLRF1, ARHGEF33, TLR6, DNASE2B, OR11A1, C10orf67, GHSR, TSGA10IP, LTBP2, TLE2, SAA4, C9, PROZ,
ZNF441, HS2ST1, GATA1, PARVG, LTK, ASIC4, GPR83, PABPC1L2A, FGFBP2, FMR1NB, MPPED1, PTPRB, ACVR1, CYP2C18, CXCR5, KRT222, PTGIS, SCML2, TIGD3, ERICH6B, NPFFR1, SLC47A1, ANKFN1, SLCO2A1, MT2A,
NLRC3, FRS3, GNG8, MFSD6L, TBPL2, LRRC32, ARHGAP20, CLIC2, MRLN, SMKR1, EDN1, DOCK2, SLC22A24, SEL1L2, CSF1R, CLEC1A, HPCA, EFCAB12, ESPNL, GPRC6A, FAM151A, UNC5D, TMEM255A, BCL2L15, DND1,
DAPL1, SIAH3, C8orf89, DCDC2B, C20orf144, CCDC177, SLCO2B1, EXT1, AMN, CDH17, PRSS38, ZNF831, KCNK13, UPP2, GALNT9, EIF3CL, ALLC, TLDC2, ZNF804B, GALNT1, LY6G5C, RNASE1, POPDC3, TNMD, ADAM29,
NR4A3, SLC10A5, KIAA1755, ZNF648, OR10G3, TGM2, CACNA2D4, CLCNKB, ASAH2, MC5R, AZIN2, STMND1, NOXRED1, KIF4B, TSHR, MRGPRX3, FGF7, MAEL, CSDC2, MLC1, GH1, TMEM86A, PSD2, ECHDC2, EPHA6,
TLR2, SFRP5, PRKD3, ACVR1C, KCNAB1, BUD31, PIMREG, AARD, NAB1, MMP17, OPTN, CMBL, FRZB, PISD, STOM, PPP2R1B, RALGPS1, IL1RAP, VPS13B, SRP72, FRS2, PDZRN3, CCDC125, TMED9, YWHAE,
PDHX, ACAT1, MGRN1, RABEP1, WDR20, MEIOC, PRR3, PRDX3, TNFRSF8, COL1A1, IQSEC1, ZHX2, ATG4B, GZF1, ZNF827, DOK5, ADAM23, SLC29A2, EBP, SLC1A1, KNOP1

Decreased expression (145):
EIF3D, ULK3, ARL4A, GPR135, SLFN13, SCX, LSM11, MMRN2, KAT2A, REV3L, PPM1F, TRPM6, BAALC, TMEM54, ARFGEF3, PPP1R12C, KRT10, VPS39, L1TD1, PLIN5, SH2D2A, HCFC1R1, ZNF502, PXYLP1, HEATR3,
WIF1, DNAAF10, DHDH, HLA-F, RWDD3, LCORL, PCSK9, C16orf89, SPINK2, USP20, DOCK8, CHST13, IDNK, ACAP3, GET1, FKBP7, CERS6, BOLA3, NANP, ZP3, SEMA6D, GLI1, SMOX, AKAP19, LYPD3,
PITPNM2, XKR5, ZNF451, GPR143, IFIT3, DUSP2, R3HCC1, MYLIP, ZC3H11A, SYT15B, CCDC62, CTBS, GLUD2, TMT1B, CFAP90, PCDHB12, TLR5, TEDC1, LAT, SLC49A3, C1QTNF7, GSG1L, LBHD1, CNGA4, PMP22,
ALDH3B1, MPP2, BMX, NLRP7, RAMP3, ACE, C2CD2L, BLOC1S3, ZNF627, TEKT3, SFRP4, PRSS36, KCTD18, AURKC, SDR42E2, FCER1G, UBA3, NAA15, GNB3, RBP7, CHD9NB, OR3A2, MEI4, PLEKHA6, COQ7,
PASK, DCLRE1A, CNIH4, ZIC5, RPS26, SLC5A6, ENPEP, ZNF530, ACOT7, FGFBP3, NFE2L1, ATPSCKMT, TM4SF18, OS9, SOX6, CD101, BCAT2, PIGF, GPRIN3, NBEA, ALG1, LRCH2, GRIK5, C4orf36, MORN3,
TACC2, ST13, ZC3H12C, ICE1, TSPEAR, DOC2B, ANXA2, MMAA, TUG1, MED18, NCR1, C12orf60, KCNJ2, PROM2, BAIAP2L2, LRRC8E, TAS2R30, C1orf115, KANK2, SDE2
